# CPC006 HCC515 24H-yk 4-279-10.0

Organism: Homo sapiens
Source: Enrichr library LINCS L1000 Chem Pert
Set type: genes differentially expressed after treatment with a drug or compound
Resource: https://clue.io/

Up-regulated or higher (13):
- SH3BP5 (SH3 domain binding protein 5)
- ANKRD27 (ankyrin repeat domain 27)
- AMDHD2 (amidohydrolase domain containing 2)
- FRZB (frizzled related protein)
- NCR3 (natural cytotoxicity triggering receptor 3)
- ERLIN1 (ER lipid raft associated 1)
- ITGB5 (integrin subunit beta 5)
- MAP2K2 (mitogen-activated protein kinase kinase 2)
- MEIS3P1 (Meis homeobox 3 pseudogene 1)
- RPN1 (ribophorin I)
- NBR1 (NBR1 autophagy cargo receptor)
- ANKRA2 (ankyrin repeat family A member 2)
- MT1G (metallothionein 1G)

Down-regulated or lower (8):
- HBB (hemoglobin subunit beta)
- GATA1 (GATA binding protein 1)
- ARHGAP33 (Rho GTPase activating protein 33)
- JMJD7 (jumonji domain containing 7)
- ADAMTS7 (ADAM metallopeptidase with thrombospondin type 1 motif 7)
- AURKA (aurora kinase A)
- GLRX (glutaredoxin)
- SMNDC1 (survival motor neuron domain containing 1)
